Diethylstilbestrol-2.8 mg/kg in Corn Oil-Rat-Bone marrow-0.25d
Rattus norvegicus, Enrichr library DrugMatrix

Set type: genes differentially expressed in rat or human cells and tissues after a compound
Resource: https://ntp.niehs.nih.gov/drugmatrix/

Up-regulated or higher (308):
Ttn Ppp1cc Hspa8 Ywhag Psmb3 Sf3b2 Glod5 Emb Dazap1 Slc7a7 Mrps12 Tnfsf12 Smad5 Arrdc1 Rpl6 Ndufb8 Kmt2b Tpm4 Morc3 Zmat2 Cox7a2l Ssbp3 Dhrs11 Gars1 Sdhb
Timm13 Fgl2 Col4a1 Hal Gtf3c1 Rps11 Map2k5 Mcm4 Gpcpd1 Creg1 Abtb1 Lrba Tle5 Eif3h S100a9 Cnppd1 Med1 Spc24 Rhoc Mob1a Srsf5 Nifk LOC685548 Inpp5f Selenop
Scn4a Bach1 Hipk1 S100a4 Emc3 Myadm Lyl1 Hnrnpf Acyp1 Gypc Tspan8 Rpl39 Macir Mxd3 Exoc3l4 Pklr Syk Lamp1 Eif3g Fam111a Adra2b Sft2d1 Cdkn3 Bsdc1 Btf3
Rbm3 Pglyrp1 Kifc1 Lamtor4 Zfp414 Lyz2 Taldo1 Txnip Anapc2 Papss1 Mpp1 Setd1a Gss Apeh Baz1b Nptxr Id3 Rab11a Cib1 Fn3k Bcas2 Fcnb Cavin3 Hmox1 Slc16a1
Ifit1 Ypel3 Capn9 Septin5 Gda Clybl Adgre5 Tnf Ptpn7 Lamtor1 Bola3 Tbca Asic3 Pgls Alox15 Grn Ssrp1 Tmpo Vcam1 Prc1 Cxxc5 Katnbl1 Or7a38e LOC120101643 Lsp1
Tyrobp Fth1 Rhoa Sparc Bsg Prg2 Stmp1 Stx1b Minpp1 Mthfd2 Tmcc2 Tubb4b Hck Usp2 Ptafr Rsad2 Cndp1 Banf1 Nup88 Ets1 Cks2 Ubqln1 St3gal5 Isca1 Canx
LOC120102456 Mkrn1 Tprg1l Kel Tgfbr1 Hdgfl2 Ctdsp1 Rec114 Dapk1 Msrb1 Serpina3m Itm2c Plbd1 Acta2 Cdr2 Rpl12 Grm7 Mrpl10 Coro1b Capn15 Lsm5 Dctpp1 Csde1 Acp5 Tmem134
Psmd13 Anapc15 Smox Col10a1 Cdc45 Spp1 Nme1 Pitpna Rai14 Ciao2a Slc7a9 Col9a2 Prdx4 Cnn2 Psmb10 Lbr Srd5a3 Rnf10 Hacd2 Dpf1 Bnip3l Psme4 Sars1 Deaf1 Cyb5a
Ran Alox5ap Slpi Acsl4 Eif4e2 Wbp2 Fabp4 Mgat3 Ctss Nop53 Fermt3 Tpm2 Dhrs1 Tmem256 Btg2 Cpeb4 Cbx5 Gadd45a Anpep Pkd2 Unc119 Mrpl46 RT1-Da Padi3 Ywhah
Ikzf5 Arpc1a Emc6 Fcna Rps15 Atosb Orm1 Cotl1 Smco4 Tmem14c Atp5f1d Orc4 Vps29 Scoc H1f0 Limd2 Ddx27 Npc2 Pcsk7 Pfkl Cox7b Serp1 Isca2 Hp Atp6v0b
Gpx3 Prf1 Mrps5 Cyb561a3 Fam89b Ppp1ca Ibsp Samm50 Cd320 Col1a1 Trappc1 Zranb3 Ptp4a3 Fcf1 Acadvl Tubb5 Rmnd5a Dusp2 Asns Nlgn2 Brd2 Slc6a18 Pgap6 Sert1 Plac8
Rpl10a Rgr Slc3a2 Khk Hip1r Septin1 Ppm1a Amfr Bloc1s2 Ssna1 Prph Asxl1 Tmem41a Prelid1 Lsm3 Rpsa Pycard H2az2 Hemgn Polr2i Eef1b2 Chrna1 Apoa1 Hmgb1 Maf1
Lrg1 Anapc11 Ccng1 Farsb Cpt1a Tpsb2 C1qa Psmb7

Down-regulated or lower (292):
Ndel1, Pmpca, Snrpel1, Dek, Sdhd, Pgk1, Cxcl12, Prdx2, RGD1564906, Rps6, Skic8, Rb1, Ndufa5, Rps19, Rrm1, Ssx2ip, Hopx, Rpl32, Sec11a, Atp5f1c, Esd, Prdx1, Marchf6, Ceacam9, Rpia,
Hmbs, Mapre1, Anp32e, Lig4, Gmfg, Rbm10, Npm1, Csrp1, Muc17, Lcp2, Tln2, Inhbe, Hnrnpa1, Usp14, Nop58, Cept1, Slc7a12, Arhgdib, Txn1, Dot1l, Pgam1, Arl8b, Mmp14, Fen1, Iqgap3,
Ankrd10, Trappc13, Rps7-ps20, Pole, Ctsh, Ttyh3, Macroh2a1, Rmi1, Wdr13, Hmgn1, Ptcd3, Hmga2, Nek9, Ankrd13c, Ldhal1, Topbp1, Haus4, Cdkn2c, Nedd4, Snrnp27, Cenpt, Tpt1, Irf9, Rasa3, Stt3b,
Pcbp1, Tln1, Urod, Eef1e1, Arhgap45, Rad23b, Sdcbp, Ypel4, Dlat, Stip1, Pdia3, Pon2, Rrp7a, Incenp, Pld2, Vim, Ap1s2, Prps1, Snx3, Rbm8a, Zfp868, Dohh, Bpgm, Arf4, Fam193b,
Ppp1r18, Flna, Msl2, Ggh, Lcn2, Polr2f, Rab8b, Hp1bp3, Use1, Vps51, Tent2, Eif5, Tmed7, Ddx42, Kdelr2, Mrps30, Rita1, Nedd8, Pnp, Mybl2, LOC366772, Rbm25, Psma6, Fem1b, Igfbp5,
Zfp36l2, Inpp5b, Ddx6, Tmem167b, Psma5, Trak2, Usp33, Nnt, Otud4, Immt, Cox5a, Ca2, Rpl23, Sltm, Med24, Tbce, Nipsnap3a, Ppp4r1, C1qbp, Rnaset2, Rpl10, Stmn1, Mdh2, Slc25a3, Serf2,
Furin, Rps8, Sf3b3, Hmgb2, Mki67, Eif5b-ps1, Cfl1, C1qc, Nup107, Cnot10, Ccna2, Luc7l2, Tmed2, Hrg, Tuba1b, Myh9, Cltc, Srrm2, Swi5, Pacc1, Anxa1, Cd74, Tollip, Thada, Atp5mc3,
Nfe2, Suclg1, Ahcy, Stk10, Uba2, Lage3, Sub1, Notch2, Uqcrh, Arrb2, Nme2, Polr3a, Fgf9, Rps3a, Rab6a, Tcp1, Ivns1abp, Brox, Dock8, Tmed9, Atp2b1, Uhrf2, Atp5mc2, C17h6orf62-ps1, Clp1,
Ifngr1, Atp5mc1, Pabir1, Zfp469, Cr1l, Sec11c, Mgst1, Eif4ebp1, Jtb, Copb2, Os9, Etnk1, Tmem50a, Hnrnpm, Atp6ap2, Psmd3, Kcna2, Ceacam1, Ube2j2, Wipf1, Gpha2, Snw1, Selenof, Glul, Tacr1,
RGD1563521, Cdh1, Tagln2, Myo9a, Ybx3, Alas2, Xpo7, Ltap1, Cyp1a1, Atp5mf, Hnrnpk, Spcs3, Sptbn1, Clns1a, Vdac3, Serbp1, HIAT1, Pecr, Sod1, Calm2, Sertad2, Top1, Memo1, Ghdc, Ppp1r9b,
Hspa5, Cdv3l1, Rere, Dync1i2, Mag, Dstn, Fbxw5, Derl1, Cdc50a, Ldha, Lgals3, Bzw1, Srgn, Ube2b, Mau2, Ap2m1, Eri1, Rbm39, Mrfap1, Cdc25b, Rps17, Nedd4l, Osbpl9, Snx5, Wdr1,
Psme2, Itpa, Bola1, Dnmt1, Pitpnb, Mpst, Tk1, Tsc22d4, Zc3h15-ps3, Slc30a9, Rack1, Dnajc9, Kmt5a, Abtb2, Nkg7, Fnbp4, Irak1
